# Islets Free Fatty Ffar3 GSE67991 1

Organism: Mus musculus
Source: Enrichr library RNAseq Automatic GEO Signatures Mouse
Set type: genes differentially expressed between conditions of a GEO RNA-seq study

Up-regulated or higher (250):
Abcc1, Abr, Actn4, Adamts9, Agfg2, Ago2, Akap11, Akap13, Aldh18a1, Mak, Ankrd11, Ankrd28, Ap5b1, Arhgap21, Arid3a, Atosb, Atp13a3, Atp2b1, Bahd1, Baiap2, Bcor, Bltp3b, Cars1, Ccdc88c, Cd82,
Cdcp1, Cdkn1a, Cdon, Chd6, Clasp2, Clic1, Clic4, Cln8, Cnih4, Cobll1, Coro1c, Cpne1, Cpt1a, Crb3, Ctbp2, Ctnnd1, Cyp1a1, Daam1, Ddi2, Dennd11, Dennd2c, Dennd4a, Dgke, Dgkh, Dhx32,
Dip2b, Diras1, Dll1, Dtx3l, Dtx4, Dync1li1, Dzip1l, Eaf1, Edrf1, Ell, Elovl6, Elovl7, Enpp1, Entpd1, Epcam, Eprs1, Erlin1, Etl4, Exoc8, Eya3, Fam167a, Fbxo11, Fbxw11, Fem1b, Fgd6,
Fhip1a, Flvcr1, Foxn3, Foxp1, Gas2l1, Gcnt4, Gnaz, Gpat3, Gpr161, Gprc5c, Grhl1, Gspt1, Hdac5, Herc4, Hivep2, Hmces, Hps6, Hsdl1, Hspbap1, Iars1, Ice1, Idh1, Ifngr2, Ighv11-2, Igkv12-46,
Igkv4-55, Il13ra1, Inava, Iqgap1, Irak2, Irf6, Itgav, Jup, Katnbl1, Kbtbd7, Kdm4a, Kdm5c, Kif21a, Klhdc8a, Lamtor3, Larp4b, Lgi2, Lmo1, Lmo7, Lpin2, Lrch3, Lrrfip2, Map1s, Map2k4, Map4k5,
Mapk14, Mapkbp1, Marveld2, Mast4, Mbnl2, Med22, Met, Mex3c, Mfsd2a, Mmp24, Mras, Mtmr1, Mtmr14, Mtmr3, Mtss1, Myo1e, Myo1c, N4bp1, Naa25, Nab1, Nab2, Nfkb1, Nfkb2, Nhsl3, Npc1, Nr1d2,
Nrip1, Nrip3, Nt5dc3, Nudt21, Nxph3, Osbpl3, Osbpl8, Otud4, Palld, Pag1, Pdcd7, Pdlim5, Pdlim7, Pex5, Phc2, Pi4k2a, Plp2, Ppfibp1, Ppp2r2d, Pptc7, Prodh2, Psat1, Ptpn23, Ralgds, Rasa2,
Rasd2, Reep3, Rell1, Retreg3, Rfx1, Rfx2, Ric1, Rictor, Riok1, Rps6ka5, Rras2, Sack1g, Sack1h, Sall4, Scn1b, Sel1l, Sema4b, Septin11, Sertad4, Sgk2, Sgms2, Sh3d19, Shroom3, Sik2, Sik3,
Sipa1l2, Slc11a2, Slc1a4, Slc23a2, Slc35f5, Slc39a1, Slc49a4, Slc6a8, Slco1a1, Spag9, Spint1, Spry2, Srxn1, Stam, Stk40, Stradb, Stx3, Sun2, Synpo, Synpo2, Tars1, Tbc1d9, Tjp2, Tmbim1, Tmcc3,
Tmem43, Tnfrsf12a, Tor3a, Traf3, Ttbk2, Tut4, Uap1l1, Ubr2, Ugcg, Upf1, Vcl, Vil1, Vldlr, Whamm, Yars1, Zbed4, Zbtb1, Zbtb43, Zc3hav1, Zfp451, Zfp61, Zfp623, Zfp7, Zswim6

Down-regulated or lower (250):
2200002J24Rik, 2700049A03Rik, Aatk, Acot11, Acot13, Adra2a, Akap19, Alkbh6, Amotl2, Arhgap24, Arid5a, Arl5b, Arrdc3, Atf3, Atp4a, Auts2, B3galt5, Bag3, Bambi, Bbc3, Bend7, Bicd1, Brd10, Btbd8, Btg1,
Btg2, C2cd4a, C2cd4b, Castor2, Cbx4, Cbx8, Ccdc117, Ccdc167, Ccl3, Ccnd1, Cdh22, Cep78, Chd7, Clk1, Cnpy3, Cntrob, Coro2b, Cpap, Cry2, Cwc25, CYHR1, D3Ertd751e, Dact1, Dbpht2, Dcun1d2,
Dcun1d3, Ddit3, Ddx31, Depp1, Dll4, Dnajb1, Dnajb4, Dusp10, Dusp18, Dyrk2, Egr1, Egr2, Egr4, Emid1, Emilin1, Eml2, Enc1, Fam120c, Fam185a, Fam20c, Fam222a, Fer, Ffar1, Ffar2, Ffar3,
Fgd2, Flad1, Fos, Fosb, Gabbr2, Gadd45g, Gem, Glp1r, Gm12397, Gnat2, Gng12, Golph3l, Gpd2, Gpr119, Gpr6, Gramd1c, Gstt1, Gtf2b, H6pd, Haus5, Hlcs, Hmgb2, Hopx, Hspa12a, Hspa1a,
Hspa1b, Hspa2, Hspa8, Ift70b, Igfals, Ikzf4, Il1a, Ing3, Invs, Irf1, Irf2bp2, Irf2bpl, Irs2, Isl1, Jade3, Jakmip1, Jph3, Jun, Kcnh6, Kctd12, Kctd12b, Klf4, Klf7, Mafa, Lhx1,
Lmx1b, Lonrf2, Lrrc18, Lrrn2, Lrrtm2, Lrsam1, Maml3, Man1c1, Mbd5, Mcph1, Mgat3, Mideas, Mipol1, Mis12, Mlf1, Mlh1, Mllt10, Mnt, Mpp3, Mrps12, Msl3l2, Mxd1, Nap1l3, Nap1l5, Nedd9,
Nfil3, Nfkbiz, Nnat, Arc, Npas4, Nr4a1, Nr4a2, Nt5m, Oser1, P2ry6, Pacc1, Pbx2, Pde10a, Per1, Phf14, Phf21b, Phyhip, Piga, Pik3r1, Plch1, Plcl2, Pnma8a, Pnma8c, Rbp7, Ppp1r15a,
Prorsd1, Pwwp3a, Pwwp4b, Qtgal, Rasd1, Rassf10, Relt, Rfx6, Rgcc, Rgs3, Rhob, Rhobtb3, Ripk4, Ripply3, Rlf, Rnf138rt1, Rnf186, Rorc, Rpp38, Rtn4rl1, Samd14, Samtor, Sde2, Selenon, Sertad4b,
Sesn3, Sgsh, Sirpa, Slc25a25, Slc25a42, Slx4ip, Smpd3, Snph, Spry1, Srbd1, Stk35, Stxbp4, Syt14, Syt2, Thada, Tmprss4, Tns3, Tob1, Trim9, Triobp, Tsc22d1, Ttll7, Tubb2a, Tubb3, Txlna,
Ubald2, Ubc, Ucn3, Usp2, Usp27x, Usp29, Vipr1, Vwde, Wdr6, Xrcc5, Xxylt1, Ythdc1, Zbtb10, Zbtb40, Zc2hc1c, Zdhhc14, Zfand2a, Zfp184, Zfp462, Zfp622, Zfp667, Zfp773, Zfp862-ps, Zfp956, Zmym3

Study: GSE67991
